Gene list: CRCGN017_MCF10A.WT.HP_24H:B04
Species: Homo sapiens
Database: Harmonizome dataset Carcinogenome Chemical Perturbation Carcinogenicity Signatures
Description: DMSO perturbation at 24 h in MCF10A.WT.HP (Carcinogenome)
Set type: small molecule perturbation
Association: gene-small molecule perturbation associations by differential expression of gene following small molecule perturbation
Measurement: gene expression by L1000 assay

Increased expression (9):
UBQLN2, E2F2, CXCR4, RAB11FIP2, ARID5B, STK10, SH3BP5, UGDH, UTP18

Decreased expression (27):
- GDF15 (growth differentiation factor 15)
- DNAJA3 (DnaJ heat shock protein family (Hsp40) member A3)
- UBE3C (ubiquitin protein ligase E3C)
- RNF167 (ring finger protein 167)
- LDHD (lactate dehydrogenase D)
- OXCT1 (3-oxoacid CoA-transferase 1)
- S100A8 (S100 calcium binding protein A8)
- SLC35F2 (solute carrier family 35 member F2)
- KIF14 (kinesin family member 14)
- MRPS2 (mitochondrial ribosomal protein S2)
- PRPF4 (pre-mRNA splicing tri-snRNP complex factor PRPF4)
- G3BP1 (G3BP stress granule assembly factor 1)
- MSMO1 (methylsterol monooxygenase 1)
- MAPK13 (mitogen-activated protein kinase 13)
- CLTB (clathrin light chain B)
- KIF20A (kinesin family member 20A)
- MT2A (metallothionein 2A)
- PFN1 (profilin 1)
- SLC31A1 (solute carrier family 31 member 1)
- NELFB (negative elongation factor complex member B)
- CLPX (caseinolytic mitochondrial matrix peptidase chaperone subunit X)
- PPP6C (protein phosphatase 6 catalytic subunit)
- DOLPP1 (dolichyldiphosphatase 1)
- TBC1D13 (TBC1 domain family member 13)
- SLC35A1 (solute carrier family 35 member A1)
- TARBP1 (tRNA guanosine 2 -O-methyltransferase TARBP1)
- BRD3 (bromodomain containing 3)
